Organism: Homo sapiens
Source: Harmonizome dataset CMAP Signatures of Differentially Expressed Genes for Small Molecules
Set type: small molecule perturbation
Association: gene-small molecule associations by differential expression of gene following small molecule perturbation
Measurement: gene expression by microarray

Increased expression (100):
SCN11A, HDAC6, LEFTY1, ZNF440, SFI1, BMP1, SMURF1, AP2B1, AIM2, SLC44A1, DNAJB12, RNF208, TMX4, SHOX2, HOXB3, MMP14, PPARA, RABEP1, SYT5, TET3, RIMS3, GPLD1, POMT2, INKA2, UGT2B15,
F7, MED25, H3C11, HHAT, TAOK2, HESX1, MIER2, DGKQ, OXCT2, BBC3, MATN1, SH3BP2, ATP9B, WNT3, FKBP10, FANCA, IL1R1, ASPHD1, SULT4A1, CTNS, PLXND1, ARC, ADM2, MMP3, LIPE,
CHI3L2, MT3, EFEMP2, SLC12A4, PDGFA, ACAN, WIPI2, ACRV1, IFT140, TMT1A, ARTN, HRH3, TNS4, PEX26, DAPK3, PML, MEF2D, CA12, POU2F2, VPS41, BCAS1, CCNP, POU3F4, ENG, BMP10,
SLC2A11, URB1, DMC1, CNGB3, ESR1, IL32, CD300C, GDF5, APP, FYB1, AVPR1B, CST4, AKAP13, TAF1, ADGRG3, CLTCL1, NPTX1, FEZ1, TECTA, FBXO21, MYL4, SDHB, LTBP4, DMXL2, RAB40AL

Decreased expression (99):
OSMR, EXO5, DOK5, GPR3, APH1B, ZNF573, PLEKHB1, RPRM, KLF3, GLS2, RIGI, GRB7, ZNF702P, SAMD9, GUCY1B2, H1-3, VGF, TSC22D4, SLN, ZFHX3, TMEM209, ERF, AK5, TRAC, RNF122,
CYP2W1, GNG4, GPRIN2, IFI44L, JAK2, SLC35F6, MLC1, ZNF749, CADPS2, LOC100127972, HOXA6, CD79B, AMT, CBX8, PMCH, SLC25A21, OR12D2, GPATCH2L, ALPP, PRF1, CD82, SLITRK5, MED9, CWF19L1, GNA13,
SPANXC, KIAA0513, ZNF415, ADPRM, TEX15, ZNF516, SMO, TUBA4B, PCDHA9, LMBR1L, HIVEP3, LMO7, GPR85, LMTK2, LOC100287590, SLC9A2, TRPM4, NPFFR1, ZFHX2, SLC68A1, IL2, CHRDL1, HLA-DMB, AIPL1, AFF4,
TINAGL1, PPT2, OLFML2B, RTL10, ZNF480, BDKRB1, CLCA1, CAMKMT, CYB5R2, TEDC2, CHRNB2, ZNF286A, SCD5, PSMB9, PTPRS, SIRAL2, MARK1, CDH19, HOXB2, PPP1R3C, PAQR6, SETD1A, SUGCT, FAABTP

Gene list: Prestwick-674-3716
